Set: CPC004 HA1E 24H-dephostatin-10.0
Species: Homo sapiens
Database: Enrichr library LINCS L1000 Chem Pert
Set type: genes differentially expressed after treatment with a drug or compound
Resource: https://clue.io/

Up-regulated or higher (60):
- ACSBG1 (acyl-CoA synthetase bubblegum family member 1)
- ADRA1A (adrenoceptor alpha 1A)
- AKR7A3 (aldo-keto reductase family 7 member A3)
- ALOX5AP (arachidonate 5-lipoxygenase activating protein)
- AMDHD2 (amidohydrolase domain containing 2)
- APMAP (adipocyte plasma membrane associated protein)
- ARF6 (ARF GTPase 6)
- ARHGAP28 (Rho GTPase activating protein 28)
- ARID4B (AT-rich interaction domain 4B)
- ARPC2 (actin related protein 2/3 complex subunit 2)
- ASPN (asporin)
- ATG9A (autophagy related 9A)
- ATP6V0C (ATPase H+ transporting V0 subunit c)
- AXIN1 (axin 1)
- BAHCC1 (BAH domain and coiled-coil containing 1)
- BICD2 (BICD cargo adaptor 2)
- CAPZA2 (capping actin protein of muscle Z-line subunit alpha 2)
- CAPZB (capping actin protein of muscle Z-line subunit beta)
- CCR1 (C-C motif chemokine receptor 1)
- CDH3 (cadherin 3)
- CEP97 (centrosomal protein 97)
- CLOCK (clock circadian regulator)
- CLTB (clathrin light chain B)
- CTSE (cathepsin E)
- DPF2 (double PHD fingers 2)
- DTNA (dystrobrevin alpha)
- EPS8 (EGFR pathway substrate 8, signaling adaptor)
- ESR1 (estrogen receptor 1)
- FAM50A (family with sequence similarity 50 member A)
- GAS2 (growth arrest specific 2)
- GET1 (guided entry of tail-anchored proteins factor 1)
- GNAT1 (G protein subunit alpha transducin 1)
- GYS1 (glycogen synthase 1)
- HAVCR1 (hepatitis A virus cellular receptor 1)
- IFNA14 (interferon alpha 14)
- IGF1R (insulin like growth factor 1 receptor)
- IGHM (immunoglobulin heavy constant mu)
- IL16 (interleukin 16)
- IMPG1 (interphotoreceptor matrix proteoglycan 1)
- INF2 (inverted formin 2)
- ITGB3 (integrin subunit beta 3)
- MYO1F (myosin IF)
- NABP2 (nucleic acid binding protein 2)
- NFKBIA (NFKB inhibitor alpha)
- NPBWR2 (neuropeptides B and W receptor 2)
- NR2F6 (nuclear receptor subfamily 2 group F member 6)
- PCLAF (PCNA clamp associated factor)
- PCM1 (pericentriolar material 1)
- PGAM1 (phosphoglycerate mutase 1)
- PMP22 (peripheral myelin protein 22)
- PRR5 (proline rich 5)
- PTMA (prothymosin alpha)
- SNHG20 (small nucleolar RNA host gene 20)
- SOX11 (SRY-box transcription factor 11)
- TALDO1 (transaldolase 1)
- TANC2 (tetratricopeptide repeat, ankyrin repeat and coiled-coil containing 2)
- TCP10L (t-complex 10 like)
- TMEM165 (transmembrane protein 165)
- UBR7 (ubiquitin protein ligase E3 component n-recognin 7)
- ULK2 (unc-51 like autophagy activating kinase 2)

Down-regulated or lower (63):
- ADCY2 (adenylate cyclase 2)
- CASP1 (caspase 1)
- HIC2 (HIC ZBTB transcriptional repressor 2)
- ISG20 (interferon stimulated exonuclease gene 20)
- CEACAM5 (CEA cell adhesion molecule 5)
- ATOSB (atos homolog B)
- ETHE1 (ETHE1 persulfide dioxygenase)
- PPP1R17 (protein phosphatase 1 regulatory subunit 17)
- ASCL1 (achaete-scute family bHLH transcription factor 1)
- PRKACA (protein kinase cAMP-activated catalytic subunit alpha)
- AP3S2 (adaptor related protein complex 3 subunit sigma 2)
- CADM4 (cell adhesion molecule 4)
- B3GNT3 (UDP-GlcNAc:betaGal beta-1,3-N-acetylglucosaminyltransferase 3)
- GHR (growth hormone receptor)
- BCL2 (BCL2 apoptosis regulator)
- TCP11L1 (t-complex 11 like 1)
- BIRC2 (baculoviral IAP repeat containing 2)
- ECD (ecdysoneless cell cycle regulator)
- CTSZ (cathepsin Z)
- DECR2 (2,4-dienoyl-CoA reductase 2)
- ASS1 (argininosuccinate synthase 1)
- CD40 (CD40 molecule)
- SHTN1 (shootin 1)
- ERAL1 (Era like 12S mitochondrial rRNA chaperone 1)
- NKAPD1 (NKAP domain containing 1)
- CD3E (CD3 epsilon subunit of T-cell receptor complex)
- CAPN1 (calpain 1)
- TLCD3A (TLC domain containing 3A)
- ADH5 (alcohol dehydrogenase 5 (class III), chi polypeptide)
- CLTA (clathrin light chain A)
- ADSS2 (adenylosuccinate synthase 2)
- APC (APC regulator of Wnt signaling pathway)
- C11orf71 (chromosome 11 open reading frame 71)
- KIR2DS5 (killer cell immunoglobulin like receptor, two Ig domains and short cytoplasmic tail 5)
- ACYP2 (acylphosphatase 2)
- ABCG1 (ATP binding cassette subfamily G member 1)
- ASPH (aspartate beta-hydroxylase)
- LLPH (LLP homolog, long-term synaptic facilitation factor)
- CDKN2D (cyclin dependent kinase inhibitor 2D)
- CHERP (calcium homeostasis endoplasmic reticulum protein)
- GADD45B (growth arrest and DNA damage inducible beta)
- ATP5ME (ATP synthase membrane subunit e)
- IFT122 (intraflagellar transport 122)
- EDDM3B (epididymal protein 3B)
- SLC2A6 (solute carrier family 2 member 6)
- NUCB1 (nucleobindin 1)
- ASF1A (anti-silencing function 1A histone chaperone)
- ATG4A (autophagy related 4A cysteine peptidase)
- GTF2H3 (general transcription factor IIH subunit 3)
- GRN (granulin precursor)
- GNG5 (G protein subunit gamma 5)
- NTRK2 (neurotrophic receptor tyrosine kinase 2)
- NFKBIE (NFKB inhibitor epsilon)
- ATF7IP (activating transcription factor 7 interacting protein)
- DNAJC4 (DnaJ heat shock protein family (Hsp40) member C4)
- NPFFR1 (neuropeptide FF receptor 1)
- BCLAF1 (BCL2 associated transcription factor 1)
- PGM1 (phosphoglucomutase 1)
- PRCP (prolylcarboxypeptidase)
- APC2 (APC regulator of Wnt signaling pathway 2)
- CIZ1 (CDKN1A interacting zinc finger protein 1)
- UBE2J1 (ubiquitin conjugating enzyme E2 J1)
- COPZ2 (coat protein complex I subunit zeta 2)
